Organism: Homo sapiens
Source: Harmonizome dataset NIBR DRUG-seq U2OS MoA Box Gene Expression Profiles
Set type: drug perturbation
Association: gene-drug perturbation associations by differential expression of gene following drug perturbation
Measurement: gene expression by RNA-seq

Increased expression (75):
ATP6V0B C19orf33 GUK1 MYL2 UQCRQ RPL28 RPLP2 RPS18 RPL18A PFDN5 RPS9 HDAC5 RPS15 FAU APOBEC3B NNMT CRYAB RPL13A PTP4A3 RPL31 COX14 SSR4 TIMP1 RPL35 COX6A1
TMEM258 TMSB10 RPS29 SAA2 KRT18 RPL19 RPS19 MT2A RPL38 UBC RPS21 COX7C KISS1 SNRPD2 RPS17 UBA52 ROMO1 POLR2L RPL15 ARPC4-TTLL3 RPS15A RPS10 PSMG3 CD63 BLVRB
RPL37A UXT RPS16 TNNI3 SCG5 PLD6 MYL12B RPL18 RPS3 MZT2B SERF2 RPL37 RPS27A RPS11 CENPX RPL23 CHURC1-FNTB TUBB4B UQCR11 RPL36 PHPT1 MVP TMEM160 PSME2 AKR1A1

Decreased expression (20):
TMSB4X, KRT75, CALB2, MARCKSL1, MRGBP, XPO5, TPM1, ELAVL1, APLP1, UBL4A, KLF11, DDX54, COL1A1, YBX3, CEBPB, HOXA11, SH3BP5, SF3A1, DDB1, YEATS2

Gene set: AA-45-BL29_10uM
Dose=10uM, DL-Tyrosine (Novartis, 1153)
Link: https://pubchem.ncbi.nlm.nih.gov/compound/1153
